Organism: Rattus norvegicus
Source: Enrichr library TG GATES 2020
Set type: genes differentially expressed in rat or human cells and tissues after a compound
Resource: https://toxico.nibiohn.go.jp/english/

Genes (243):
6430548M08Rikl, Abcg1, Abcg5, Abcg8, Abtb3, Acaca, Acot2, Actn1, Adam8, Adgre5, Adh4, Agpat3, Alas2, Anxa3, Ap1s2, Apbb1ip, Apol9a, Arl4a, Axin2, Axl, Bet1l, Bex3, Bpgm, C1qa, C1qb,
C1qc, Ca3, Capg, Castor2, Ccl6, Ccng1, Ccnl2, Cd163, Cd38, Cd53, Cd5l, Cd68, Cdc25b, Cdc42ep4, Cep152, Cfd, Chmp4c, Cidea, Clec4a1, Clec4f, Cmpk2, Coq9, Coro1a, Crip1, Csf1r,
Ctse, Ctss, Cxxc1, Cyfip2, Cyp2d4, Ddx60, Dicer1, Dnmt3a, Dyrk2, Eif2ak2, Enc1, Etv3, Evc, Evi2b, Ezr, Fabp4, Fcer1g, Fcgr3a, Fcmr, Fcna, Fgl2, Fnip2, Folr2, Foxa2, Frat2,
Fyb1, Gbp2, Gcnt1, Gimap4, Gpd2, Gpr68, Hamp, Hbb-b1, Hck, Hcst, Hemgn, Herpud1, Hip1, Hopx, Hsd17b10, Hsd3b7, Id3, Ifgga2l1, Ifit3, Igg-2a, Igll2, Igsf6, Il1b, Il6r, Il7r,
Inhba, Insig1, Insr, Ip6k2, Irf7, Irf9, Isg15, Itgal, Itgav, Itgb2, Itpka, Itpr1, Jam2, Kcnj14, Kiaa0232, Klf15, Klf2, Klf3, Laptm5, Lcp1, Lgals2, Lgals9, Lgsn, Lilra5, Lmnb1,
LOC100366216, LOC100910973, LOC100911030, LOC102557498, LOC501038, Lrtm2, Ly6e, Ly86, Lysmd4, Lyst, Maf1, Marcks, Mbnl3, Mdm2, Mfsd2a, Mgll, Mgmt, Mpeg1, Ms4a6a, Msn, Mx1, Mx2, Mybl1, Mylip, Myo18a,
Naaa, Napsa, Nceh1, Nedd9, Net1, Nfil3, Nhej1, Nim1k, Noct, Nrip1, Oas1a, Oasl2, Osgin1, Pdgfrb, Pdk4, Pim3, Pla2g4a, Pld4, Plscr1, Pltp, Polg2, Pou6f1, Prelid2, Prkaa1, Prkcb,
Proser2, Ptgs1, Ptprm, Pxdn, Pycard, Rac2, Rasgef1b, Rbp7, Reck, Retsat, Rgs10, Rhob, Rnf125, Rpp38, Rps6ka3, Rsad2, RT1-Ba, RT1-CE5, RT1-S3, Rtp4, S100a8, S100a9, Sgpl1, Sin3a, Skil,
Slc13a4, Slc15a3, Slc1a4, Slc25a32, Slc39a10, Slc44a2, Slc4a1, Slc8a1, Slc9a9, Slfn3, Slfn5, Slu7, Snx18, Sox4, Spring1, Stat1, Stbd1, Stk10, Syne2, Tbl1xr1, Tek, Tfec, Tnfrsf9, Tp53inp1, Trim35,
Tsc22d3, Tsku, Ucp2, Unc93b1, Usp18, Usp2, Usp42, Vxn, Wipf1, Zeb2, Zfp189, Zfp354a, Zfp36l1, Zfp618, Zfp90, Zkscan1, Zmym4, Zwint

Set: 7d DOX
